# NFE2L2 KO MOUSE GSE18344 CREEDSID GENE 964

Organism: Mus musculus
Source: Enrichr library TF Perturbations Followed by Expression
Set type: genes differentially expressed after knockdown, knockout, mutation or overexpression of the named gene
Resource: http://www.ncbi.nlm.nih.gov/geo/

Up-regulated or higher (155):
Grp, Acod1, Adamts4, Adamts9, Akap12, Amhr2, Ankrd37, Apob, Arsk, Aspa, Atf3, Bdkrb1, Bex4, Calcb, Calhm5, Calhm6, Ccl17, Ccl2, Ccl22, Ccl7, Ccl8, Cd163, Cd40, Cd5, Cd69,
Cdc6, Cdh16, Cdhr1, Cib1, Cst8, Cxcl1, Cxcl10, Cxcl11, Cxcl2, Cxcl9, Cyp51, Dmbt1, Edc3, Egr1, Ehd4, Eif2s1, Eppk1, Esm1, Exd1, Fabp12, Fam199x, Fat3, Fmnl2, Fos, Frem1,
Gbp2, Gbp3, Gbp6, Rgs16, Gjb4, Golm2, Gpc5, Gpr155, GVINP1, H2bc18, Has1, Hbegf, Herc6, Homer1, Idi1, Ido1, Ifi211, Ifi44, Ifih1, Ifit1, Ifit2, Ifit3, Il11, Il12b, Il1b,
Il6, Irf7, Irgm1, Isg15, Itgb8, Iyd, Jag1, Kcne4, Klhl29, Lama2, Lamc3, Ltf, Map4k2, Mctp2, Mme, Mpp4, MT2A, Mx1, Myh7, Ndnf, Nectin3, Nlrc5, Nnmt, Noct, Nostrin,
Nr4a1, Oas2, Oasl2, Ocel1, Pcolce, Pla1a, Pla2g2c, Plscr2, Plxna2, Pop4, Prickle3, Prkag3, Prkg2, Psmc3ip, Pxdc1, Ramp3, Rbm45, Retsat, Rgs1, Rnd1, Rsad2, Rtp4, Scarna13, Sele, Selp,
Sftpc, Sik1, Slamf8, Socs3, Sprr1a, Stat1, Stk33, Stx3, Taf5, Tfpi2, Tlr1, Tmem232, Tnc, Tnfrsf12a, Tnfsf9, Tnn, Tslp, Tspan18, Tspan3, Tspan6, Ttpa, Ubd, Usp18, Usp38, Vcam1,
Wif1, Xaf1, Ywhaz, Zbp1, Zbtb16

Down-regulated or lower (282):
Fam110a, Josd2, Oplah, Lpcat4, Pir, Adipoq, Sytl1, Cldn4, Ddx19a, Abcc1, Lrfn4, Cbr3, Gdf15, Slc16a11, Scaf1, Pon1, Nnat, Bnipl, Gpsm3, Sgta, Rab15, Atf6b, G6pc3, Jchain, Spc24,
Gss, Ncln, Tomm40, Cxcl5, Adcyap1r1, Gstp1, Ctxn1, Mzb1, Gsta1, Gclc, Unc13d, Csf3r, C5ar1, Gclm, Casq2, Slc4a1, Csf2rb, Mybphl, Rac3, Txnrd1, Mafb, Tmem59l, Rasal3, Chst12, Nabp2,
Igfbp2, Coq8b, Vasp, Acox2, Ptgr1, Adh7, Aplnr, Thnsl2, Sp3, Alas2, Nqo1, Ggt1, Has3, Arhgdia, Gsta4, Bpifb1, Stk25, Nudt11, Ppp6r1, Creld1, Ighm, Slc35c1, Frk, Cox4i2, Ehmt2,
Timp4, Maz, Haus8, Galnt2, Nppa, Ppfia4, Rpl7l1, Gpr137, SULT1D1P, Slc6a2, Scn1b, Pla2g4b, Slc11a1, Trim29, Gprc5a, Marco, Slc7a11, Slc40a1, Mapre3, Adam15, Coxfa4l2, Arhgap10, Il34, Slc48a1, Krt79,
Aldh3a1, Arpc4, Spta1, Hpgds, Bcam, Aox1, Gipc1, Gstm1, Apba3, Colgalt1, Prr3, Ikbkg, Nfic, Adamtsl5, Wnk4, Arrb2, Slc8b1, Hspb7, Kit, Ctse, Plin3, Mest, Tfec, Creg1, Capn1,
Taldo1, Sod3, Arl8a, Srxn1, Entpd5, Epn1, Arf5, Blvrb, Tmem45b, Man1b1, Triobp, Reep6, Cd79a, Cap1, Angptl1, Cd37, Ppp1r37, Bpgm, Ada, Txndc5, Ly9, Rgl3, Atic, Ptk7, Fgfbp1,
Hmox1, Ube2o, Clec4d, Mak, Agap3, Rnf128, Igk, Septin9, Acads, Acox3, Nfe2l2, Ifrd2, Abtb1, Parp16, Fads2, Rarg, Rprml, Samd5, Ppbp, B3gnt3, Slc1a4, Prdx6, Baiap2l1, Gp2, Ighg1,
Stac2, Ptprr, Veph1, Lad1, Morn5, Fxr2, Krt85, Abcb6, Numbl, Pygm, Plekhj1, Olfml2a, Entpd3, Susd2, Gsta3, Keap1, Ring1, Fbxo21, Lypd2, Dnph1, Bcat2, Agrp, Tmem14c, Net1, Coxfa4,
Esd, Hepacam2, Shc1, Abcc3, Ghdc, Saxo4, Rab1b, Rcc2, Atp2a3, Tst, Pfn1, Hpn, Camk1, Sorbs3, Ubtf, Fkbp8, B3gnt7, Prg2, Cebpb, Gstm2, Sdf2l1, Slc37a2, Rassf6, Fgl1, Slc7a8,
Trem2, Kctd17, Bbof1, Slc25a12, Tmem38a, Stra8, Artn, Slc38a7, Psca, Pla2g15, Fabp7, Osgin1, Gpx2, Me1, Neil1, Evi5l, Adora1, Slc36a1, Sfn, Mcoln3, Adgrg1, Lmo1, Cidec, Spi1, Nkx2-1,
Ankrd63, Vars1, Vegfb, Snx32, Lrp5, Mgst2, Cep131, Ttc22, Bag2, Slc39a4, Parvg, Zdhhc1, Dynlt4, Gsr, Prkar2b, Zbtb12, Tle5, Ccar2, Pdk2, Ugt1a10, Il36g, Lypd6b, Apoc1, Sptssb, Gsta2,
Ncstn, Fetub, Pgd, Cenpb, Pparg, Lfng, Ercc6

Study: GSE18344
